# Panobinostat JJN3 24hr-10nM GSE56623

Organism: Homo sapiens
Source: Enrichr library RNA-Seq Disease Gene and Drug Signatures from GEO
Set type: genes differentially expressed between conditions of a GEO RNA-seq study
Resource: http://www.ncbi.nlm.nih.gov/geo/

Up-regulated or higher (498):
AC004057, ACADVL, ACTB, ACTR3, ADAM23, ADD1, ADGRL1, AGPAT1, AGRN, AHCYL1, AHNAK, AKR1B1, ALDOC, ANXA2, ANXA5, ANXA6, APLP2, APP, ARHGEF12, ARHGEF26, ARID1A, ARL6IP5, ARLN, ARPC2, ARPC5,
ATF6B, ATOX1, ATP13A1, ATP13A2, ATP2C1, ATP5MG, ATP6AP2, ATP6V0D1, ATP6V1C1, ATXN7L3B, B2M, BCKDHA, BCL2, BCL2L11, BHLHE22, BLOC1S6, BMI1, BNIP3L, BSCL2, BSG, BST2, BTG1, C1R, C6orf89, CACNA1E,
CALCOCO1, CALM3, CAP1, CAPNS1, CAPZB, CASP1, CAT, CCDC50, CCDC69, CCL3, CCNG1, CCNI, CCR2, CD28, CD63, CD74, CD96, CDC37, CDC50A, CDH2, CDK14, CDK6, CDKN2A, CDKN2C, CFL1,
CGGBP1, CH507-9B2, CHMP1B, CHN2, CHSY1, CKB, CLDND1, CLEC7A, CLSTN1, CLSTN3, CLTC, CNTN1, CNTN5, COL24A1, COMMD3, COMMD3-BMI1, CORO7, COX6C, COX7C, COXFA4, CPD, CPNE1, CPNE3, CPQ, CREG1,
CTBS, CTDSP2, CTNNA1, CTSA, CTSB, CTSD, CTSF, CUL1, CXXC1, CYB5R3, DAB2, DAD1, DAP, DBN1, DBNL, DCTN1, DCTN2, DDIT4L, DDX17, DECR1, DNAJC1, DPY19L1, DST, DUSP22, EEF1A1,
EEF1A2, EEF1G, EEF2, EFNB2, EFR3A, EID1, EIF3E, EIF3F, EIF3H, EIF4B, EML1, EPB41L2, EPB41L4A, EPHA3, EPHA5, ERGIC3, ETS1, EXOC4, EXT2, EYA1, F2R, FAM114A2, FAT4, FKBP8, FLNA,
FOXO3, FUCA1, FXR1, FYTTD1, G3BP2, G6PD, GAA, GABARAP, GABRB2, GADD45A, GALM, GBA1, GGH, GLO1, GNAI2, GNAS, GOLM1, GPAA1, GPR108, GPR15, GRN, GSTM3, H1-10, H2AJ, H3-3A,
H3-3B, HDAC5, HDAC9, HGF, HGSNAT, HLA-A, HLA-B, HLA-C, HLA-DMA, HLA-DPA1, HLA-DPB1, HLA-DQA1, HLA-DQB1, HLA-DRA, HLA-DRB1, HLA-DRB5, HLA-E, HMCES, HMG20B, HMGCL, HMGCS1, HMMR, HNRNPH2, HNRNPLL, HSPB1,
HYCC1, ID3, IDH2, IFI27L2, IGF1, IGFBP7, IKZF3, INTS1, IRF2, IRF2BPL, IRS1, ITGB7, ITGB8, ITM2B, ITM2C, JUP, KCNN3, KIAA1217, LAMC1, LAMP5, LCP1, LGALS1, LIPA, LITAF, LMNA,
LMO4, LPIN1, LPXN, LRP10, LRRC58, LRRN3, LTA4H, MACC1, MACROD2, MAF, MAGI2, MAN2B1, MAP2, MAPKAPK2, MAPRE2, MBD1, MDC1, MDH1, MEF2C, MEGF8, MFAP2, MGST3, MIB1, MMP16, MSN,
MT-ATP6, MT-CO1, MT-CO2, MT-CO3, MT-CYB, MT-ND2, MT-ND4, MT-ND6, MTATP6P1, MTRNR2L1, MTRNR2L12, MTRNR2L6, MTRNR2L8, MTRR, MTURN, MVP, MXD4, MYBL1, MYL12B, MYL6, NAP1L4, NBR1, NCOA4, NDUFA13, NDUFV1,
NDUFV2, NECAP2, NEK9, NIPSNAP1, NMRK1, NMU, NONO, NOP53, NPC2, NRGN, NSF, NUCB1, OAZ1, OPTN, ORMDL3, OS9, OSTF1, OXCT1, OXR1, PABPC1, PACS1, PAIP2, PALLD, PAPSS1, PARM1,
PBXIP1, PCYOX1L, PDCD4, PEPD, PEX6, PFN2, PIGM, PIGT, PIH1D1, PIM2, PINK1, PIP4K2A, PKM, PLBD2, PLCG2, PLD3, PMVK, PNP, POU2AF1, POU2AF3, PPIC, PPM1A, PPP1R10, PPP1R21, PRCP,
PRDX2, PRDX4, PRDX5, PRKAR1A, PRKCB, PRKCSH, PSAP, PTEN, PTPRF, PTTG1, PYGB, QARS, QSOX1, RAB31, RAB37, RABAC1, RABGAP1L, RAC2, RACK1, RGL1, RHEB, RHOBTB3, RHOC, RMDN1, RND3,
RNF19A, RP1-152L7, RPL10A, RPL11, RPL12, RPL13, RPL13A, RPL15, RPL17, RPL18, RPL18A, RPL23, RPL26, RPL28, RPL3, RPL32, RPL37, RPL4, RPL41, RPL5, RPL7, RPL8, RPLP0, RPLP2, RPS10,
RPS14, RPS15, RPS16, RPS19, RPS2, RPS20, RPS27, RPS28, RPS2P5, RPS3, RPS5, RRAGA, RUNX2, RUSF1, SAMD9, SCAMP5, SCPEP1, SDC2, SDCBP, SELENOT, SERF2, SERINC3, SESN1, SESN3, SFRP2,
SH3BGRL, SHKBP1, SHROOM3, SIAH2, SKAP2, SLA, SLC25A20, SLC25A3, SLC25A39, SLC29A1, SLC41A1, SLC44A1, SLC44A2, SLC9A9, SMAD1, SMARCA2, SND1, SNX18, SORL1, SPOCK1, SPTAN1, SREBF2, SRGN, SRP14, SSR3,
ST3GAL6, STAT2, STAT4, STXBP2, SULF1, SUMF2, SYNE1, SYT11, TAF7, TALDO1, TAX1BP1, TCF4, TDRKH, TECR, TENM3, TENT5A, THEMIS, TIPARP, TK1, TKFC, TLE1, TMBIM6, TMEM106B, TMEM205, TMEM255A,
TMEM59, TMEM65, TMEM94, TMSB10, TMSB4X, TMT1A, TNS3, TOP2B, TP53INP1, TPBG, TPD52, TPP1, TPPP, TRAF7, TRAM1, TRAPPC1, TRAPPC9, TRIM69, TSPAN13, TUBA1A, TXNDC5, TXNIP, UBA52, UBB, UBE2E1,
UBE2H, UBE2L6, UBL5, UBLCP1, UNC5C, VARS1, VAT1, VAV3, VIM, VKORC1, VPS13B, VPS28, WDR83OS, WDTC1, WLS, WNT5B, YIF1B, YIPF3, YWHAZ, ZBTB38, ZC3H4, ZFP36L2, ZNF217

Down-regulated or lower (496):
NDUFB9, HSPH1, NCAPD3, GRK2, FAS, HSP90B1, NUP155, PPP6R1, MRTO4, BRD2, RCC2, ADI1, NME1, SNU13, MACF1, PRRC2A, MYBBP1A, SRSF2, MATR3, PPA1, MCM7, CSE1L, MCCC2, HSPD1, PRPF8,
NUFIP2, KPNA2, MKI67, ANKRD12, UQCRC2, ETF1, CALN1, FMNL1, MAP4, LDHA, HMGN2, SRRM2, MTDH, CS, EIF3B, EIF5, MAN1A1, RNPS1, UTP4, SMG5, PSMB6, PSME3, ARHGDIA, IGKV3-15, CDC6,
TAP2, ST3GAL1, BLTP2, MACROH2A1, ANKRD27, KEAP1, PLK1, LMAN1, HSPE1, MCMBP, PDS5A, DDB1, CCND2, CDC25A, GGA2, FKBP4, GEMIN5, PPIF, PTDSS1, XRCC6, MDH2, TNPO1, DCTPP1, PFN1, SCARB1,
PSMD2, DLAT, SAE1, U2SURP, MZB1, AHSA1, MTHFD1, ADAM8, GPI, KARS1, EIF4G1, TRAP1, EIF1, YWHAE, SRPRA, TOPBP1, GTF2I, EDC4, CNBP, HMGA1, TPI1, HNRNPAB, LOC102724560, FBL, UHRF1,
TNFRSF1B, IGKV3D-15, CALR, NNT, MAN2A1, NOLC1, PSME2, LRRC59, PARP1, FANCI, LYPLA1, TRAM2, SLC39A6, BAZ1B, SYNCRIP, CYC1, HNRNPK, TCP1, HSP90AB1, CTPS1, SNRNP200, SLBP, PAK2, SNRPD1, SNRPB,
RAB8A, STT3A, TUBA1B, TRIP13, EIF3I, EPB41, PAICS, ACLY, SLC1A5, TXN, IGKC, NASP, PELP1, TUBB, DNMT1, EIF2S2, CACYBP, PFAS, PUF60, MTHFD2, C1QBP, KHSRP, USP7, SUPT16H, PHGDH,
XPO5, SLC3A2, AFG3L2, TOP2A, DAZAP1, HNRNPC, SF3A3, ANP32B, SLC39A8, TTLL12, PRDX1, AGO2, TCF3, CCT6A, POM121, PRKDC, EMC1, NHERF1, ABCE1, FEN1, GARS1, SSR1, E2F2, TARDBP, RAN,
NDUFS6, THRAP3, NFKB1, HNRNPM, FASN, CSDE1, UBC, EIF5A, TOP1MT, SMARCC1, RPS15A, LDHB, HCFC1, NOTCH2, SF3B3, RPL7A, RPL21, HSPA8, PRRC2C, NCLN, PPIA, RSL1D1, IMPDH2, KIF1C, SLC16A1,
LMNB2, ZMIZ1, TOP1, RPS27A, MYDGF, DDX1, CCT7, ATAD2, HINT1, PIEZO1, SORD, UBAP2L, NSUN2, MCM6, IFRD2, VDAC3, TCOF1, CCT3, SLC52A2, SCRIB, ATP5PB, HNRNPD, HERPUD1, CAD, NDRG1,
NSD2, TPT1, FADS1, TRIM28, ATP2A2, NOC2L, EIF4EBP1, TOMM40, PPM1G, CARM1, HNRNPDL, BOP1, PSMA7, TRA2B, PSMB10, SRPK1, EWSR1, AK2, ATAD3A, HYOU1, SLC7A5, HNRNPA3, RCC1, SFXN1, MAD2L1,
ABCF1, CORO1A, RPL6, ATP8B2, UAP1, MARS1, CLPTM1L, ILF2, SSR2, TAGLN2, HSP90AA1, MYB, SET, PPIB, ATP1A1, CCNA2, ATXN2L, YWHAG, PRDX3, AHCY, CCT5, RCSD1, KPNB1, EIF4A3, RPL27A,
RPL30, MCM3, GLUL, CKAP5, CYCS, GNL3, SLC38A5, XPO1, CNOT1, TSR1, WDR3, ATP13A3, NOMO2, HSPA1B, ACACA, DDX21, ME2, HMGB2, SURF4, SLC6A6, RPN1, PDIA6, VDAC1, IPO7, MLEC,
FARSA, BIRC3, GRSF1, NFKB2, H2AZ1, STIP1, DDX46, SUZ12, ITGAL, U2AF2, SRSF1, CANX, NUCLEOLIN, CLIC1, TRIO, HNRNPH1, RPS8, NAA50, GANAB, NUP188, RAVER1, SF3B1, APOBEC3C, DIAPH1, NUP205,
DHX9, PGD, TYMS, HSPA9, RANGAP1, NPM1, YARS1, ILF3, PYCR1, DHX15, EEF1B2, CCT2, COX5A, ELL2, PRELID1, UBA2, RRM2, DKC1, TFDP1, ALDOA, MCM2, TFRC, LARP1, HDGF, RANBP1,
HNRNPL, SEC61A1, SNRPA1, ATP6V0B, KLF13, TTF2, NARS1, CNTNAP1, SHMT2, PDIA4, P4HB, ATP5F1A, ODC1, PCNA, NT5DC2, SPAG5, RPL14, TUBA1C, PSMD8, SUB1, CXCR4, EIF4G2, CD320, JCHAIN, FTL,
EIF4H, SMG1, PHB1, JTB, COLGALT1, RRM1, ALYREF, ATP5F1B, MKNK2, PDIA3, CERS2, SLC25A5, SRP72, SERBP1, MTCL1, JADE2, TARS1, DNAJA1, SLC7A1, SRM, SYNGR2, IARS1, HNRNPU, IL32, BCLAF1,
MYBL2, CMPK1, XPO6, MIF, SSRP1, NUP160, NME2, EBNA1BP2, SQSTM1, UBTF, HNRNPA2B1, XPOT, NOP56, MRPL4, ARHGDIB, RALY, FABP5, ATF4, LTAP1, MAZ, EFTUD2, SPTBN1, NUDC, MCM4, EIF3C,
TUBG1, EIF3A, HSPA5, CALM2, TKT, PA2G4, CCT8, LPCAT1, NOB1, SPCS3, XRCC5, PGAM1, RBM3, RPS23, CLUH, CPSF1, REPIN1, PRMT1, NFE2L1, PRMT5, INSIG1, CBFB, MARCKSL1, YBX1, LETM1,
ADCY3, IRAK1, ENO1, TXNRD1, PTBP1, EPRS1, EIF4A1, DDX3X, MYC, PCBP2, SLC38A1, GOT2, SRCAP, HMGB1, SMARCA4, CHD4, MDN1, TIMM44, PAXIP1, IPO5, UCK2, PSMA2, SLC7A6, MCM5, PGAM5,
ADAR, RPL27, CBX3, MFN2, SCD, NUP210, CKS1B, LRPPRC, GSPT1, ABCF2, CAPRIN1, SUMO2, RPS3A, ACAT2, GCN1, BZW2, RP11-572P18, PTMA, NUCKS1, RBBP4, PSAT1

Study: GSE56623
